# parbendazole

Organism: Homo sapiens
Source: DSigDB
Evidence: expression signature from Connectivity Map microarrays

Down in PC3 cells (1):
IL1B

Up in PC3 cells (8):
SNORA48, EIF4A1, SNORD10, MTCL2, NNMT, SNORA67, DUSP1, PER1
